Organism: Homo sapiens
Source: Enrichr library LINCS L1000 Chem Pert
Set type: genes differentially expressed after treatment with a drug or compound
Resource: https://clue.io/

Up-regulated or higher (53):
AAK1, AASS, ABHD2, ADH5, AK2, AKAP13, AMT, AMZ2, APEH, BHLHE40, BHMT, BTD, C11orf71, C5, CASKIN2, CCDC59, CCL25, CCR3, CD7, CENPN, CLN3, COMMD8, CRYGC, DICER1, DNTTIP2,
DSTNP2, EIF4B, EP300, ETV2, FOXC2, GFUS, HNF4G, HSP90B1, HSPH1, IGHM, IL17RC, KIAA0753, LINC00472, MBNL2, MELK, MMP1, NTRK2, PDGFA, PKP3, PRCP, PTK2B, TADA3, USP14, ZNF586, ZP2,
ZRSR2, ZSCAN12, ZYX

Down-regulated or lower (32):
- AFF1 (ALF transcription elongation factor 1)
- APOC1 (apolipoprotein C1)
- APOC4 (apolipoprotein C4)
- ASF1B (anti-silencing function 1B histone chaperone)
- ASGR2 (asialoglycoprotein receptor 2)
- ATF4 (activating transcription factor 4)
- ATXN10 (ataxin 10)
- C1D (C1D nuclear receptor corepressor)
- CALM1 (calmodulin 1)
- CCNC (cyclin C)
- COPB2 (coat protein complex I subunit beta 2)
- COX7C (cytochrome c oxidase subunit 7C)
- CPA2 (carboxypeptidase A2)
- CTNNAL1 (catenin alpha like 1)
- DYNLL1 (dynein light chain LC8-type 1)
- EFHD1 (EF-hand domain family member D1)
- EHBP1 (EH domain binding protein 1)
- ESRRA (estrogen related receptor alpha)
- GP2 (glycoprotein 2)
- H4C4 (H4 clustered histone 4)
- IARS2 (isoleucyl-tRNA synthetase 2, mitochondrial)
- IL17RC (interleukin 17 receptor C)
- IRF5 (interferon regulatory factor 5)
- LOC100505650
- NMT1 (N-myristoyltransferase 1)
- NPAS2 (neuronal PAS domain protein 2)
- PLCB3 (phospholipase C beta 3)
- PRMT8 (protein arginine methyltransferase 8)
- VCL (vinculin)
- ZNF821 (zinc finger protein 821)
- ZNF83 (zinc finger protein 83)
- ZNF862 (zinc finger protein 862)

Gene set: CPC008 MCF7 6H-ncgc00182362-01-10.0
